# Up-Regulation Trem2 Bexarotene Treatment GSE77569 1

Organism: Mus musculus
Source: Enrichr library RNAseq Automatic GEO Signatures Mouse
Set type: genes differentially expressed between conditions of a GEO RNA-seq study

Up-regulated or higher (250):
Rad9a, Rpl36al, Rpl36a, Pet100, Il17re, Gm14667, Rpl5, Ifi35, Fcrl2, Arl3, Usf1, Fxyd1, C1qc, Rps16, Gapdh, Rpl37rt, Pdap1, Ndufa12, H2ac18, RP23-62O7.9, Cdc37, Eif1, Gtf2f1, Arpc1b, Atp5me, Anxa11,
Rps24, Anxa3, Rps6-ps3, Polr2j, Myl6, Nme7, Vamp8, GM20671, Aldh2, Ndufs6, Zfas1, Trim56, Rpl10a, C1qa, Rps28, Uqcrh, Tmsb10, Eef1b2, Cyba, Rps9, Cox7b, Drap1, Ifitm7, Hmga1b, Rpl11,
Acadm, Ncf2, Gm17334, Ltc4s, Rnaset2b, Edf1, H2-K1, Phpt1, Tcn2, Msn, Rpl27, H2ac23, Rpl17, Ttr, Rps7, Cox7a2, Rab8a, Ctss, Gm26596, Tmem119, Atp6v1g1, Cd72, Tmem150b, Rpl7a, 9930111J21Rik1,
Park7, Ndufs5, Ndufs8, Atp5mc2, Rpl24, Nphs1, Hmbs, Atp5po, Gm21988, Rpl39, Tpm4, Lgals3bp, Cdk4, Rplp2, Rpl35, Jmjd8, Tceal6, Stx4a, Cyp3a41a, Cst3, P3h4, Irgm1, Rps15, Rrbp1, Ndufb4,
Tomm6, Ndufa6, Rpl27a, Sp140l2, Rps19, Cx3cr1, Tceal3, Pafah1b3, Krt18, Rpl28, Bst2, Slc6a4, Exosc4, Myo10, Serf2, Naxd, Rpl19, Bpifa1, Rps17, Mrps33, Snrpd2, Tomm7, Dhh, Slc15a3, Rdh5,
Sf3b5, Ndufa2, Psma7, Rpl36, Apol7b, Rpl18a, Fcgr3, Rpl41, Tceal5, Cox6b1, Trmt112, Igbp1, Mtif3, Uba52, Nme1, Pagr1a, Ndufa3, Sec61g, Gm4540, Slco2b1, Pfdn6, Klf13, Pbxip1, Rps6, Rpl12,
Tnfaip2, Ctsz, Hpgds, Rps27rt, Rps25, Spi1, Ndufa11, Pam16, Atp5mg, Oas1a, Rpl23, Ifi204, Naa38, Cd63, Tmem176b, Blvrb, S2bpcox16, Erh, Cox7c-ps1, Arg2, Ifitm6, Apoe, Batf, Dynlt1f, Raph1,
Rpl15, Rps20, Ctsl, Nme2, Rpl30, Rpl13, Anapc13, Abi3, Rps10, Gm27029, Adamts1, Ndufa5, Gp1bb, Eif3k, C1qb, Rpl32, Snrpg, Selenom, Dnlz, Grtp1, Cox6c, Cd68, Rpl38, Aimp1, Sbds,
Ttc36, Eif3d, Rpl6, Fcgr1, GM43738, Irs3, Mab21l2, Arhgap45, Rpl21, Gm15387, Hk2, Gm11353, Osgin1, Ppp1r11, Gm9761, Arl5c, Ly86, Clic1, Mcm5, Ulk4, Rpl31, Cox5b, Gabarapl1, Foxb2, Mt3,
Sec13, Dtnbp1, Ifitm2, Suclg1, Ndufb7, Ndufv3, Gvin4, Npc2, Igfbp2, Lrrc17, Rpl10, Rpl37, Tmed9, Fgd2, Slc12a4, Elk3, Fkbp2, Rps13, Gm5148, Lgals9, Fbxl8, Ptpn6, Fau, Rps29

Down-regulated or lower (250):
Fam171a2, Plppr5, Luc7l2, Zfp1009, Ago3, Potefam3a, GM10717, Gm43540, Cnot6, Ptp4a1, Gm4459, H2ac19, Pin4-ps, Pcmtd2, GM21833, Ccdc186, Fcho2, Sp4, Ptges3-ps, Rab30, Gm45234, Fam199x, Gm6480, Accs, Gm17132,
Gm28043, Hsd3b2, Agfg1, Gm9742, Ube2g1, Cpa6, Gm7336, GM11518, Mllt3, Chm, Zbtb11, Ccdc71l, Zmym6, Tsga10, Gm43960, Gm42857, Lemd3, Gm44578, Golm2, Rpl10-ps3, Kbtbd7, Itch, Rpl36a-ps2, Gtf3c3, Rpl15-ps3,
GM10722, GM21738, Gm28437, B230219D22Rik, Zranb2, Amd2, Lhx2, Thap2, L3mbtl1, GM17555, GM10720, Mindy3, Fbxl17, 4833420G17Rik, Gm4149, RP23-296K6.1, Kras, Rbm26, Erhrt-ps, Hook3, GM10801, Grk1, BC030336, Tia1, Fam169a,
Gm45038, Gm13722, Gm10175, Dnajb14, Gm37102, Alg10, Abca5, Nr4a3, Rnf11, Elavl2, Zfp973, Rpl27-ps3, Vps37a, Pcmtd1, Clcn3, Ro60, Vill, Samtor, GM11168, Acer3, Ints2, Arid2, Cpeb2, Pank3, Ythdf3,
Gm14735, Gm5776, GM10718, Wasf3, GM10715, Zbed6, Zfp950, AW822252, Naf1, Slitrk4, Hdgfl3, GM21750, Zkscan8, Zfp488, Fbxl3, Cisd2, Gm16223, Slc26a9, Scin, Glcci1, Esyt2, Nrn1, Fsd1l, Pcdhga1, Mdm4,
Rpl31-ps8, Orc4, Ctdspl2, Xiap, Lin7a, Zfp277, Dtl, Chpt1, Ankrd10, Arl5b, Hnrnpll, Tmem65, Strn3, GM20503, Phip, Zbtb35, Gm42718, Neto2, Nktr, Bicd1, Pam16l, Ttc14, Gpr137c, Zdhhc21, Lrch2,
Klhl42, GM21962, Slc71a2, Gm10221, Grk4, Usp45, Lypla1, Zfp715, Stap1, Gm17131, Cnot6l, Tmed7, Malt1, Selenot, Myzap, Nsd2, GM10719, AW549877, Pde6a, Rpsa-ps10, Pank1, Kcnv1, Vcpip1, Gm42669, Trpm7,
Ccdc171, Vamp7, Ttpa, Zbtb44, Glrb, Cxadr, Spred1, Syt4, Rps13-ps2, Gucy1a2, Gm12918, Slc25a36, Fyttd1, Gm42785, GM21897, GM10800, Gm10163, Gm28661, Gm44715, Vma21, Gm9843, Ogfrl1, Pign, Elavl1, Fam117b,
Dusp11, Gm7389, Mzt1, Gm37601, Gm21092, Olfm3, Nbeal1, Yipf4, Gca, Gm15515, Phc3, Herc4, Lin7c, AC132444.6, Cnot7, Gm42927, Klf8, Rnf138, Azin1, Atp2c1, Idi1, RP24-77E13.10, Alkbh8, GM17535, GM10721,
Fgd4, Trpc1, Gm37515, Hycc2, Mbnl2, Tasor, Ppp1cb, Cmah, Gria2, Tmx3, Fmr1, Gm5316, Gm14296, Clock, Cdc50a, Lnpk, Paip1, Otud4, Zfp943, Msl2, Mier3, Bpnt2, Cpsf6, Gnai1, Pds5a

Study: GSE77569
